Fibro-Adipogenic Faps Deacetylase Mdx GSE51933 1
Mus musculus, Enrichr library RNAseq Automatic GEO Signatures Mouse

Study: GSE51933
Set type: genes differentially expressed between conditions of a GEO RNA-seq study

Up-regulated or higher (250):
Abca8a, Abhd2, Abl1, Acap2, Acta2, Actn1, Actr3, Afdn, Agap1, Ahnak, Ahnak2, Akap13, Aldh2, Amfr, Amotl1, Anapc5, Ano6, Anp32a, Anpep, Anxa1, Anxa2, Anxa6, Ap2a2, Ap2b1, Ap2m1,
Arcn1, Arf4, Por, Arih1, Arsb, Atp2b1, Atp2b4, Atrx, Bag6, Bmpr2, Bsg, C3, C4b, Cadm3, Calm2, Canx, Capns1, Carhsp1, Ccdc80, Ccny, Cd248, Cd93, Cdh5, Cdkn1c, Cfb,
Clmp, Cnot1, Col16a1, Col4a5, Col6a3, Colec12, Colgalt1, Copb2, Cpq, Cs, Csnk1d, Ctdsp2, Ctnnd1, Cxcl12, Dag1, Dcn, Ddah2, Ddb1, Ddx3x, Ddx6, Dhx15, Dnm1, Dpysl2, Dstn, Dync1h1,
Ebf1, Ecm1, Eef1a1, Eef2, Lbp, Eif3f, Eif4a1, Eln, Eno3, Entpd2, Esyt1, Esyt2, Fam114a1, Fap, Fat1, Fbn1, Fcgrt, Fermt2, Flnb, Flnc, Fn1, Fndc3b, Fscn1, Gm37515, Gm44715,
Gnai3, Gnas, Gpc3, Gpm6b, Gpx3, Gsn, H2-Aa, Hba-a2, Heg1, Herc2, Hnrnpa2b1, Hnrnpl, Hnrnpu, Hook3, Hp1bp3, Hspa4, Ifitm3, Igfbp5, Il6st, Ilk, Iqsec1, Irs1, Itgb1, Itm2b, Kdelr2,
Kdm5c, Kidins220, Klhl9, Laptm4a, Large1, Lgi2, Lnpep, Loxl2, Lpl, Lpp, Lrp1, Maged1, Man1a, Man2a2, Map1lc3b, Map4k4, Marchf6, Matr3, Mga, Mmp3, Mob1a, Mrfap1, Myl12a, Myl6, Mylk,
Myo1e, Myog, Ncstn, Ndn, Nedd4, Nid1, Nopchap1, Notch3, Npr1, Nrp1, Ntrk2, Nucb1, Numa1, Ogt, Pafah1b1, Pcdh19, Pdia3, Pdxdc1, Peak1, Peg3, Pi16, Plec, Pls3, Plxna1, Plxnd1,
Pola1, Postn, Ppia, Prdx1, Prg4, Prnp, Prpf8, Psmd2, Purb, Qki, Rflnb, Ric1, Rnase4, Rnf225, Rpl10, Rpl18, Rpl18a, Rpl3, Rpl37a, Rpl9, Rps18, Rps25, Rps4x, Rtcb, S100a16,
Cd36, Sec61a1, Sema3c, Septin11, Serf2, Serping1, Sf3b1, Sfrp2, Slc43a3, Slit3, Slmap, Snrk, Srebf2, Stab1, Stk24, Stt3b, Supt6, Tcf4, Tgfbi, Thbs3, Tm9sf2, Tmem72, Tmsb4x, Tnrc6b, Tnxb,
Tpm4, Tpp1, Tpt1, Tram1, Ttc3, Tubb2a, Tubb5, Txndc5, Ubr4, Ucp2, Uqcrq, Usp19, Usp34, Usp7, Usp9x, Vat1, Vcam1, Vldlr, Vps35, Wasf2, Wdfy3, Zbed6, Zfp36l2, Zhx3, Zyx

Down-regulated or lower (250):
Cdc42ep4, Pdzd8, Tnpo3, Ckb, Tenm3, Lox, Gm38393, Dlgap4, Ppp1r12b, Sh3pxd2a, Akap5, Igdcc4, Rpl27a, Golim4, Emp1, Grcc10, Acta1, MARC2, Fbln2, Nfix, Atp6v0c, Adcy3, Atp6v0d1, Arfgap2, Rpl12,
Steap4, Nop56, 2410002F23Rik, Pabpc1, Rack1, Gm6654, Ubtf, Cct4, Mta2, Tbc1d2b, Nrep, LHFP, Sulf1, Mrc2, Sh3glb1, Tmed3, Tpm3, Tpst1, Bltp1, Rps15, Tet3, Hspa1a, Dip2b, Gapdh, Tsc22d1,
Junb, Ppp1cc, Lrp5, Col11a2, Cped1, Spred1, Rassf8, Rpl13a, Hexa, Arl5a, Plac8, Gadd45g, Snrpb, Ywhaq, Nr4a1, Gm28438, Hspa8, mt-Nd5, Prrc1, Usp48, Rnaset2b, Pttg1ip, Fyco1, Brd2, Tagln,
Lsp1, Adam12, Jup, Snhg16, Per1, Aff4, Chd8, Mtpn, Tgfb1, Ccn1, Mgp, Serpinh1, Rgs5, Ldha, Srp54a, Eps8, Itgb5, Fos, Rabggtb, Rps8, Setd1b, Txnrd1, Rpl22, Gtf2i, Atp1b3,
Tnpo2, Sema3b, Uggt1, Dnajc3, Hsp90aa1, Vmp1, Tnfrsf1b, Scp2, Tlcd1, Ccnd2, Atp13a3, Il4ra, Rpl13, Obscn, Klf4, Angptl1, Rps20, Picalm, Aamp, Zc3h18, Copb1, Ifngr2, Ckap5, Pfn1, Tcea1,
Rpl32, Eif4h, Il1r1, Srpx2, Srrm2, Dctn5, Gxylt2, Fbln7, Tm9sf3, Hipk3, Rab14, Thbs1, Dtx4, Prex1, Tsc22d2, Sulf2, Appl2, Myoc, App, Efhd2, Angptl4, Dcbld2, Bag3, Zfp106, Igsf10,
Ralbp1, Epb41l2, Rlim, Gpx7, Hspa1b, Pde5a, mt-Nd2, Lrrc58, Rpl35a, Bmper, Atp7a, Rnf150, Zfas1, Stx5a, Slc30a7, M6pr, mt-Cytb, Sort1, Birc6, Clcn5, mt-Co1, Noct, Rcc2, Sf1, Txndc15,
Pgrmc1, Sh3d19, C1qtnf6, Spp1, Rps3, Hnrnpa1, Tcp1, Fmod, Igfbp4, Macf1, Gm10222, Trim28, Tgm2, Sppl2a, Gm42927, Adgra2, Rpl7, Arpc1b, Spry2, Zfp706, Tagln2, Copa, Svep1, Aff1, mt-Nd4,
Hip1, Prrc2b, Eif4a2, mt-Nd1, Scarf2, Ubn1, Bmpr1a, Tulp4, Dennd4a, Dusp1, Ppan, Ctss, Med24, Sf3b3, Phlda1, Gbf1, Ckm, Kat6a, Tmem38b, Zfc3h1, Hmcn2, Eprs1, Cthrc1, Eif4e2, Zswim8,
Ptprs, Arpc2, Zfp36, Hnrnpul1, Cygb, Rps6, Suds3, Gsk3b, Anxa5, Hes7, Mlf2, Ubr5, C1galt1, Pdgfrb, Zbed6, Rpl7a, Selenof, Ptpn11, Khdrbs1, Ganab, Usp15, Col1a1, Npc1, Dpysl3, mt-Nd6
